# Oligodendrocyte-enriched Genes PMID25700174

Organism: Mus musculus
Source: Enrichr library HDSigDB Mouse 2021
Set type: gene signatures collected for Huntington's disease research
Resource: https://www.hdinhd.org/

Genes (385):
Trim13, Trim59, Dcps, Lss, Cenpq, Tmem81, Fnta, Pdlim2, Abtb2, Golga7, Rcbtb1, Ankrd28, Cdr2l, Fam222a, Gsn, Rnf141, Opalin, Degs1l, Fth1, Atp11a, Tceanc, Gng8, B3gnt9, Creb3l2, Ppp1r16b,
Ano10, Pard3, Zdhhc12, Rnf13, Sccpdh, Rhou, Enoph1, Foxn2, Ninj2, Ermn, Fdps, Cercam, Slc44a1, Cfl2, Zscan29, Rnf43, Gpd1, Efcab14, Prim2, Pcdh9, Nipal4, Nkx6-2, Rnf7, Angpt4, Ldah,
Elovl6, Tmeff1, Limch1, Plcl1, Adh5, Slc5a11, B3galt5, Cacna2d4, Cyb5r2, Rhpn2, Wnk1, Pop4, Snx15, Gamt, Tpd52, Phc1, Ccnyl1, Srd5a1, Mapk3, Chmp1b, Tmcc3, Cers2, Masp1, Lzts2, Aamdc,
Rfxank, Atp1b3, Dpy19l1, Grb14, Slco3a1, Ccnjl, Mog, Lsm5, Atat1, Arfgap3, Septin8, Tjap1, Adi1, Itgad, Piga, Elovl1, Commd6, Fnbp1, Mobp, Pcyt2, Rtkn, Glod4, Fgd3, Ado, Mpst,
Mal, Desi1, Ap3m1, Sbds, Mag, Stmn4, Dusp15, Fez1, Cep72, Gng7, Nfe2l3, Sass6, H2bc9, Nipsnap3b, Pmvk, Pxmp4, Nrbp2, Plekhh1, Tmem151a, Rab33b, Commd9, Il1rap, Enpp6, Wrap53, Nek3,
Ly6g6f, Wls, Sec11c, Eml1, Cdc42ep2, Galnt6, Dubr, Bfsp2, Hsd17b7, Tesk2, Enpp4, Hs3st1, Arrdc3, Strn, Tmem278, Rdx, Cyb5a, Epb41l3, Plekha1, Pllp, Btbd16, En2, Trim36, Josd2, Pde4b,
Mbp, Tmeff2, Rftn1, Arhgef10, Atpsckmt, Abca2, Pfkfb3, Yif1a, Mvk, Omg, Wnt3, Usp6nl, Fbxo7, Tmem117, Kctd13, Npsr1, Myrf, Lgi3, Hint3, Cpox, Tradd, Ywhaq, Arl2, Slc25a1, Fign,
Fah, Ano4, Hipk2, Anln, Slc25a38, Grhpr, Phlda3, S1pr5, Cldn11, Slc25a10, Zfp14, Zdhhc9, Ptpdc1, St18, Ccdc28b, Kat2b, Clgn, Gpr155, Nkain1, Kcna1, H2bc14, Tmem125, Acat2, Sc5d, Frmd8,
Gal3st1, Tmem141, Atp10b, Klhl2, Mon2, Phlpp1, Rtkn2, Clasrp, Tm7sf3, Specc1, Fbxo32, Gpr37, Sptlc1, Serpind1, Zdhhc20, Fads6, Pigz, Ptgds, Otud7b, Mtmr10, Tll2, Rnf122, Rab33a, Ccp110, Secisbp2l,
Arhgap23, Mpc1, Ss18l2, Serinc5, Tmem268, Qdpr, Nmral1, Scarb2, Smco3, Pcbp4, Aspa, Cryab, Agpat4, Tlcd3a, Cpd, Dhcr24, Tmprss5, Krcc1, Tnni1, Btc, Aldh9a1, Papss1, Ralgds, Tubb4a, Lmf1,
Nkain2, Rdh11, Olig1, Gjc2, Aatk, Wfikkn2, Fmnl2, Bpgm, Bcap31, Erg28, Polr3e, Slpi, Cldnd1, Haus3, Dixdc1, Plpp2, Rnls, Ermp1, Sgk2, Slc22a23, Chn2, Ptch1, Apod, Taf13, Smad7,
Epn2, Il23a, Nacad, Fhdc1, Cnp, Pik3c2b, Hcn2, Plekhf1, Dip2a, Plp1, Tspan2, Prima1, Cilk1, Micall1, Prob1, Pkd2l1, Nipa1, Erf, Cdk18, Chdh, Pacs2, Asah2, Gss, Rap1a, Hacl2,
Tmcc2, Slc48a1, Nfasc, Rab37, Sec14l5, Endod1, Ddrgk1, Gpr62, Hsd17b10, Tprn, Slc35a2, Erbb3, Cntn2, Depdc1b, Sema3d, Gstp1, Map7, Txndc16, Pex2, Dbndd2, Txndc17, Lcorl, P4hb, Srpk3, Tulp4,
Dnajc24, Dnajb2, Natd1, Ccdc163, Ebp, Arsg, Gjc3, Ankrd13a, Eef1d, Catsper2, Chst3, Ghdc, Abl1, Wipi1, Ypel2, Klk6, Sack1d, Septin7, Nt5e, Sh3gl3, Kif13a, Ap5z1, Jpt2, Gna12, Aplp1,
Tfeb, Gjb1, Haus5, Cep97, Rnf135, Slc45a3, Hsd17b12, Il12rb1, Sirt2, Ddit4, Ptprd, Malat1, Tnfaip6, Cdc37l1, Hip1r, Efnb3, Taldo1, Nudt1, Rbpjl, Map6d1, Cerox1, Kndc1, Thbs3, Vangl2, Chadl,
Vmp1, Bet1, Kif13b, Hmgcs1, Mtm1, Marchf8, Kmt5c, Hacd1, Slain1, Diablo

Study: PMID:25700174
